Organism: Homo sapiens
Source: Harmonizome dataset LINCS L1000 CMAP CRISPR Knockout Consensus Signatures
Set type: gene perturbation
Association: gene-gene associations by differential expression of gene A following perturbation of gene B
Measurement: gene expression by L1000 assay

Increased expression (250):
ZDHHC6, GAPDH, NRN1, CFI, IGFBP5, CD200, GLOD4, ALDH1A1, TNFSF10, GATM, GSTO1, FABP7, CIAO3, PAK1, SIRT3, PRDX3, TSPAN6, DEPP1, MGP, SMAGP, AK4, STK38L, CNN3, LGALS3, DNAJA3,
LTF, S100A8, CRYL1, CARMIL1, COMMD10, GLUL, TSPAN7, CSTA, PI3, STEAP1, RPS26, NDRG2, RPL36, MAT2B, CSRP3, TFPI, AKR1C3, GYPC, DKK1, RPS5, ANXA1, TLR4, GLO1, IKBKE, ATP5F1C,
KRT19, NFKBIE, DMAC2L, SERPINA5, RPL14, RAD23B, MMP7, POT1, SERPINA3, DHRS3, SERPINB9, COX6B1, ARPC5, PSMG2, FLOT1, RIPOR2, ZNF277, NDUFV2, WFDC2, GCA, S100A9, NDUFB5, HNMT, TMEM242, NUDT11,
SCN3A, CLDN10, RSL24D1, ARHGAP26, LPXN, VSNL1, LPAR6, CCL20, AKR1B10, DCK, RRAS, SELENOP, EMP1, CCK, TMEM176A, SELENOT, GABRP, MAL, PFDN5, MYL12B, NRGN, RPL35A, GSTA1, LRIF1, AMACR,
SPTSSA, FUCA1, RGS10, PLSCR4, TCTN2, PECR, RPL29, SERPINB1, DIRAS3, DRC9, ATP5PD, AKAP7, PTPRO, NDUFA3, ANG, CCNB1IP1, HPGDS, MRPL49, CSTB, DCXR, SLC16A1, NPM1, LGALS13, CCNG1, ADPRM,
ATG5, LMNB1, PSMB3, SUCLG1, SCD5, EPS8, CDC42, TGIF1, RAC2, ACOX2, IQGAP2, SNHG32, CLEC5A, RPL35, SMYD2, DUOX2, SELL, RARRES1, FZD6, SINHCAF, SELENOF, CNOT8, PLS1, LYRM4, CLDND1,
TMEM230, CMAHP, EYA2, HMGCL, IL33, YWHAE, FXYD3, LETMD1, NR2E1, SPRR3, TMED9, MMP12, CTNNB1, FGG, CD2, APOBEC3G, CTSH, TNFSF4, HPRT1, MOXD1, TMEM176B, GALNT12, APOC2, ERGIC2, SNX11,
IFT52, ZNF552, SSR3, MPZL2, PLA2G5, RBM3, SCEL, MUC5AC, IGFBP2, SELENOW, MUC5B, LY86, ESD, PCYOX1L, TPD52L1, UGP2, EEF1B2, GASK1B, RDH11, GAP43, CTSB, PRKCQ, CDH18, SKIC8, MRPS33,
SERPINA1, RNF14, NPM3, PLA2G2A, ADORA2B, S100A7, HACD1, ABHD10, PEX12, OXSM, PARM1, DCUN1D4, THYN1, TNF, AOC1, FHIT, PARL, SSBP1, IFITM2, ACP6, GLUD1, POLB, SLC35A5, S100A2, BAMBI,
MRPL40, HILPDA, MRPL39, CAMK2N1, ARPC3, PITX3, CDK14, SDHAF3, CEMIP, F5, NOX1, DLST, LRRC17, DPYD, TRIB2, RPL10A, CP, PADI3, NUDT2, RPS17, PDHB, NEK2, PHB2, HMMR, CD69

Decreased expression (250):
MAP7, SIK1, NR4A2, SYNGR3, HSPA1A, SCUBE2, BASP1, DEGS1, ISG15, NEFH, PBX3, CD40, EEF1A2, MX1, PIP, NXN, MGLL, NBPF10, GREM1, NOTCH2NLA, RASIP1, FABP4, TOB1, CYP4B1, ANKRD11,
ACSL1, PTK2, SYNM, PUF60, RET, SLC39A6, SIDT2, MMP3, NVL, DHRS2, COL16A1, SCG5, MCAM, HSPB8, AKR7A2, UCP2, FZD10, SCGB2A2, IRS2, LPCAT1, TTC39A, GNG11, ESR1, REEP1, KCNK3,
ADCY9, ZNF331, DDX3X, LGALS1, XIC, COL9A3, NID2, CLGN, QPRT, FBXW12, MAF, EFNB2, COL9A2, FTH1, ZEB1, RGS5, USP7, PDGFRA, L1CAM, PEG10, JMJD1C, EDNRA, PLEKHM1, ECM1, COL4A1,
PELI1, KRT14, TUFT1, IFI27, SLC20A1, CXCL1, ATP8B1, NAA15, IRAK1, RHOF, ZNF160, TPBG, HLA-DQA1, MBL2, RTN2, TGFBR3, GPX3, CHST15, CGA, NETO2, ZNF721, GAREM1, PHIP, SCRIB, AGRN,
PDZD2, ATP2A2, BST2, ELF4, TBC1D8, TXLNA, KLC1, TFPI2, AMOTL2, LCP1, MMP2, JMJD6, HLA-DPA1, KIF5B, TNFRSF21, CHST1, IL1B, MMP1, IRF7, PXDN, ATP2A3, SLC38A1, ECPAS, DUSP7, SLC16A6,
LIMCH1, GAS6, TUBB6, SLC7A5, COL1A1, TPD52, HAUS2, ADAMTS1, RAB11FIP1, RFTN1, LAMA5, ATP8A1, GAS1, DLG5, DYNC1H1, PAPSS2, CLC, AQP3, APOD, THBD, BRD4, CAVIN1, VWF, CLU, MPRIP,
TENT5A, TFAP2C, ADGRF5, SAMD4A, COL7A1, RTN1, LSM5, SLCO3A1, CTSK, SUCO, MAP7D1, PARP8, TSPAN13, CXCL9, PDGFRL, ZCCHC2, ARHGEF4, RAPGEF2, CALML5, QKI, COL4A2, SRRT, SLC39A8, LY6E, TNFRSF10B,
GOLGA8H, NFATC3, RGCC, EIF4G3, RCAN2, RAPGEF5, HNRNPH3, NID1, COL15A1, TES, IFIT1, TAX1BP3, PTPN13, PDE10A, TCIM, HTATIP2, ABCA2, HERC2, CDV3, RUNX3, SEMA6A, SLTM, IGF2R, STIP1, MLPH,
LAMB1, RPS6KA2, DOCK9, SPOCK2, MICAL1, AZGP1, HAUS3, ARHGEF7, MRPS30, G0S2, OTUD4, TBC1D9, ID1, PRUNE2, CRY1, TSPYL5, FASN, BMP2, HNRNPM, ACKR3, TOB2, GOLGA8A, NKX2-2, SOWAHC, IFRD1,
TRIO, ARHGAP29, PMM2, SCGB2A1, NRIP3, TMEM131L, LAMP5, KLHL21, ELAC2, IL6, OLFML2A, NTRK2, RFX5, GABRE, HIP1, AKAP8L, FAM107A, SARAF, CREBBP, TAP1, MYO1E, STUB1, AKR1B1, NOTCH1, TNNI2

Gene list: SPPL2A
signal peptide peptidase like 2A. This gene encodes a member of the GXGD family of aspartic proteases, which are transmembrane proteins with two conserved catalytic motifs localized within the membrane-spanning regions, as well as a member of the signal peptide peptidase-like protease (SPPL) family. This protein is expressed in all major adult human tissues and localizes to late endosomal compartments and lysosomal membranes. A pseudogene of this gene also lies on chromosome 15. [provided by RefSeq, Feb 2012] (NCBI Entrez Gene Database, 84888)
Link: https://ncbi.nlm.nih.gov/gene/84888
